# BCAR3

Organism: Homo sapiens
Source: Harmonizome dataset LINCS L1000 CMAP CRISPR Knockout Consensus Signatures
Set type: gene perturbation
Association: gene-gene associations by differential expression of gene A following perturbation of gene B
Measurement: gene expression by L1000 assay

breast cancer anti-estrogen resistance 3. Breast tumors are initially dependent on estrogens for growth and progression and can be inhibited by anti-estrogens such as tamoxifen. However, breast cancers progress to become anti-estrogen resistant. Breast cancer anti-estrogen resistance gene 3 was identified in the search for genes involved in the development of estrogen resistance. The gene encodes a component of intracellular signal transduction that causes estrogen-independent proliferation in human breast cancer cells. The protein contains a putative src homology 2 (SH2) domain, a hall mark of cellular tyrosine kinase signaling molecules, and is partly homologous to the cell division cycle protein CDC48. Multiple transcript variants encoding different isoforms have been found for this gene. [provided by RefSeq, May 2012] (NCBI Entrez Gene Database, 8412)

Increased expression (249):
LCN2, RTN2, TNNT1, ZBTB18, IDH2, TMSB15A, CHI3L1, ESR1, POLR2L, KDM5D, DACH1, NRGN, MEIS2, TGFB1, ARID4A, RAPSN, PPP1R3C, RPS4Y1, EPHX1, HBB, BCAT2, NMU, METRN, NINJ2, ENC1,
ELN, ANXA6, EIF1AY, ERBB4, TPSAB1, PTGS2, ARMCX2, CPB1, GAMT, ZFP36L1, SST, SLC2A4RG, FIS1, DEGS1, TARDBP, CLC, FAM149A, GPX3, ADAM9, NXN, MBL2, PRG2, NPTX2, TSPAN12, GUCY1B1,
CRLF1, DEPTOR, AKR1B1, SEPTIN10, ASRGL1, IRX5, SCGB2A1, REEP1, PCP4, AKR7A2, CRIP2, WFDC2, ITGA2B, PDLIM7, FGFR3, EMX2, SPRY1, ADGRF5, LPCAT1, AURKB, RNASE1, FBXO11, ATP5ME, PSRC1, SPON2,
COMP, LBR, SUB1, KCTD12, ITGA4, CAMP, LST1, ZNF274, VWA1, FRZB, RPA3, SNX7, NIPSNAP2, PRRC2A, HLA-DQA1, ITGAE, EHBP1L1, GNG10, FCER1A, PAFAH1B1, PTP4A2, NYNRIN, ABCB6, FST, SLC37A4,
IFITM3, MUC16, HNRNPA3, DDX3Y, IFITM2, CACNA2D2, ZSCAN18, MAD2L1, STXBP2, FLNC, PTP4A3, HPN, LSM5, PPP1R1A, CBX3, COL9A2, PFKM, TLN1, FOXJ1, PIMREG, SCD, PRR7, TBC1D16, HIP1, SAMSN1,
PLAAT1, ST6GAL1, RGS10, RAD21, PSPH, KAZN, NME5, ATP5F1D, ZNF329, LMNB1, GPR88, BCL11A, BTBD2, CNPY3, PDP1, DGKZ, HBD, LTBP2, ALDH4A1, TBC1D9, TUBA4A, KIF1A, HYOU1, FKBP1B, POLD2,
KLHDC3, ALPK3, SMARCD3, FADS1, EREG, CSK, ARHGAP29, PLAT, FAM171A1, CCDC92, DEFA4, RECQL4, COXFA4L2, RNF130, SKIC2, FASN, ISYNA1, CFP, EFHC2, TPM4, PKM, KLHL23, FXYD6, CTBP1, RBX1,
AKR7A3, LRRC17, ATP7A, INSM1, H2AZ2, ARG1, NCAM1, INTS1, ANO3, SHMT2, MN1, EFNB2, ST18, FBXO3, CHST1, COL18A1, GPC1, NPM3, CEACAM8, HP, SEPTIN7, ECT2, DLGAP5, DPYSL2, FOXM1,
COL1A2, TK1, EIF4E, ACVR2B, SDC1, CBX5, GBE1, PDLIM3, KIAA0232, SPON1, SLC6A3, TRIM13, THOC7, TXNDC9, RASGRP2, UCP2, IPO9, PF4, LSM6, ORAI2, CLDN4, EHD2, NSD2, BIN1, MEA1,
MFAP2, DLK1, ADISSP, SPC25, NNAT, HADHA, CDC42BPB, FBXO5, TM7SF2, GRK2, TCFL5, RCAN2, CERK, HTRA1, YKT6, ENPP4, ADSL, LDOC1, FBN2, EHMT2, SMTN, NPY, LIMCH1, IGFBP2

Decreased expression (249):
IFI27, MAGEA3, HSPA1A, KRT14, FXYD3, IRS2, KRT17, ISG20, ISG15, MX1, CXCL13, XIC, XPO7, FABP5, MAGEA12, TENT5A, IFI44L, CDKN1A, DKK1, CHPT1, RELB, IFIT3, SERPINB5, TSPAN8, HSP90AA1,
SLC16A1, FABP4, KRT15, IFI6, AKR1B10, AQP3, ATF3, DSP, KRT5, IFIT1, GBP2, MAGEA1, KYNU, GABRP, LRP4, TAP1, S100A10, TRIM29, TBX3, INPP4B, OAS1, MT1X, OAS3, EIF2S3, PARP12,
TCIM, GPRC5A, KRT6A, DNAJB2, CD59, LGALS3BP, LAMC2, POSTN, SERPINA1, KLF6, OAS2, SPIB, BTG1, SPRR3, SAMD9, IFI44, S100A7, MT2A, SPRR1B, USP18, DNAJA1, HOPX, CTSC, IFIH1, SSX1,
OASL, RSAD2, KLF4, SERPINA3, EDN3, IKBKE, ARL14, BAMBI, EGR2, GPX2, TRIM22, TM4SF1, MXI1, ACTA2, UPF3B, CXCL5, DRC9, MT1H, C1S, ROBO1, DSG3, CRYBG1, MT1G, PKP1, H2BC5,
CTSL, PSMB8, MAP1LC3B, CSTA, ITK, RBMS1, AVPI1, ANXA1, IL1RN, SPRR2B, MMP12, SLC26A3, ELF5, VSNL1, FN1, GCNT3, PMAIP1, HOXB7, SPINK1, IL32, AKAP12, MIA, LY6D, PI3, PERP,
PCDH9, CEACAM1, WASHC4, SLC39A14, HERC6, AIM2, CHGB, RBM34, FCGBP, ASAP1, ALDH5A1, LUM, MX2, CHST11, SAT1, GCH1, IFI35, TJP2, MYO1C, BIRC3, KRT6B, CXCL8, MAF, NTRK2, LPIN1,
HSPH1, COL15A1, ABHD4, KRT13, TRIM14, RNF128, PRSS23, IRF7, SP110, SIK1, TIPARP, RIGI, MT1HL1, KRT16, HSPD1, SH3GLB1, FNDC3B, IL1R2, DNAJA3, ADM, ITGA6, CHP1, GABARAPL1, SLC5A6, SPRR1A,
CDH17, ID3, ANXA2P2, PLCB4, ABCG2, LMCD1, MAGEA4, SCGB2A2, POU4F1, PLEK2, MYBPC1, POLDIP2, PIP5K1B, MCL1, STAT1, RNFT1, ADO, DAXX, FERMT1, TMEM100, FAM222B, IFIT2, CEACAM7, CEACAM5, HOMER1,
OFD1, TFF1, MYO1B, CHN1, PRAME, FHL2, CXCL10, HS2ST1, HEY1, EMP1, GDI2, SOX10, GOLGA8A, HEPH, DUSP5, OGA, ASXL2, CXCL2, PDE4B, NEDD9, B2M, GPA33, ME2, SLC2A1, CCN2,
KRT20, LGALS4, FABP7, PRKCA, HCCS, AFTPH, CTTN, HTR2B, MMP7, TUBB2A, CNOT4, TAOK3, MVP, PRNP, RRAGC, TPD52, DCLRE1C, HPS5, EIF5, DHRS11, CXADR, HSPA6, NEAT1, PLSCR1

Link: https://ncbi.nlm.nih.gov/gene/8412
